Organism: Homo sapiens
Source: Harmonizome dataset LINCS L1000 CMAP Signatures of Differentially Expressed Genes for Small Molecules
Set type: small molecule perturbation
Association: gene-small molecule associations by differential expression of gene following small molecule perturbation
Measurement: gene expression by L1000 assay

Increased expression (19):
IGL, FADS2, DHCR7, FASN, HLA-B, HMGCS1, INSIG1, SEL1L3, SLC2A6, ACSM3, VIM, DDIT4, GUSBP11, TCF4, TRIM2, HMGCR, JCHAIN, GAL, 1060P11.3

Decreased expression (12):
- DKK1 (dickkopf Wnt signaling pathway inhibitor 1)
- GRB14 (growth factor receptor bound protein 14)
- TNNT1 (troponin T1, slow skeletal type)
- CX3CR1 (C-X3-C motif chemokine receptor 1)
- DDX3Y (DEAD-box helicase 3 Y-linked)
- GPRC5A (G protein-coupled receptor class C group 5 member A)
- MYBPC1 (myosin binding protein C1)
- TNNC1 (troponin C1, slow skeletal and cardiac type)
- ZIC1 (Zic family zinc finger 1)
- MDK (midkine)
- S100A11 (S100 calcium binding protein A11)
- ENC1 (ectodermal-neural cortex 1)

Set: BRD-K23657553_-666_MCF7_6.0_h_10.0_um
